# Nystatin

Organism: Homo sapiens
Source: Enrichr library LINCS L1000 Chem Pert Consensus Sigs
Set type: genes differentially expressed after treatment with a drug or compound
Resource: https://maayanlab.cloud/sigcom-lincs/#/Download

Up-regulated or higher (247):
ACKR3 ACSL1 ADAMTSL3 AHNAK2 AK4 ALDH2 AMIGO2 ANG ANO1 ANOS1 ANP32B ANXA6 AOC1 APMAP AQP5 ARPP19 ATP6V0E1 AUTS2 AZGP1 BBOX1 BCL2A1 BDH2 BFAR C1QA CA12
CAP1 CD69 CD74 CD96 CDH1 CDH13 CEACAM5 CHMP4A CKLF CLDN10 CLEC10A CLEC2B CLU CMTM6 CNOT7 COG7 COL1A1 COL1A2 COQ7 CORO1A COTL1 CREB3L1 CST7 CTSC CTSH
CX3CL1 DAAM1 DACT1 DCPH1 DCPS DEPTOR DLK1 DMD DNAJA3 DNASE1L3 DYRK3 ECE1 ECHDC3 EDNRA EGR1 ENPP2 EPHX1 ESR1 FABP4 FABP7 FAM107A FAM114A1 FBLN5 FCER1A FCGBP
FLG FOSB FOXL2 G0S2 GADD45G GALNT6 GCA GDI2 GEM GHR GJA1 GLI2 GOLGA8H GPR183 GPX3 GSTA1 GSTA4 HEY1 HLA-C HMGN3 HSDL2 ID4 IFI44L IGFBP4 IGFBP5
IL1B IL1R1 IL2RG IL33 IMPA2 IQGAP2 ISOC1 ITGA4 JAM2 JAM3 KIT LGMN LHFPL6 LIMCH1 LSM5 LTB LXN LYZ MAF MAGED2 MATN2 MCTP1 ME1 MECOM METRN
MGLL MGMT MGP MGRN1 MPPED2 MPZL1 MSX1 MUC16 MUC5AC NANOG NEBL NFKBIB NID1 NID2 NLRP2 NOL3 NPTX2 OGN OPHN1 P2RY14 P3H2 PAEP PAPSS2 PDCD4 PDSS2
PDZD2 PDZRN3 PEG3 PENK PFKFB3 PIAS3 PIR PLA2G10 PLAAT3 PLAC8 PLLP PLPP3 PLXDC1 PNMA1 PODXL POGLUT2 POR PPP1R15A PROM1 PRPS2 PTCH1 PTGS2 PTHLH PUF60 RAB27A
RAB40B RASIP1 RASSF2 RBP1 RBPMS RGS1 RNF167 RPL26L1 RPS4Y1 S100P SAMSN1 SARAF SCAND1 SCGB2A1 SCNN1A SEC11A SELE SERPINA1 SERPINA5 SERPINB5 SGCB SH3BGR SH3YL1 SHB SKP1
SLC22A4 SLC25A6 SLC2A10 SLC47A1 SLIT2 SLPI SOBP SORL1 SOX9 SPAG16 SPARCL1 SPINK5 SPINT2 SPON1 SRD5A1 SRI STAT5B STC1 STC2 STX1A SUPV3L1 TACSTD2 TBL2 TCN1 TFF1
TMEM45A TMEM87A TMSB15A TNFAIP6 TNFRSF25 TNIP1 TPPP3 TRAPPC6A TRH TRPC1 TSPAN12 TSPAN13 UCP2 VCAM1 WNT5A WWTR1 ZDHHC6 ZNF160 ZNF432 ZNF586 ZNF721 ZW10

Down-regulated or lower (246):
PLA2G2A, FBXO21, SHC1, MYH10, AGRN, NBL1, PPP3CA, SERPINA3, FEZ1, ZKSCAN1, EXOSC4, RNF6, PTPRO, SKP2, PIK3C2A, MT2A, RHOC, MYCN, ZFP36L2, PDSS1, RAMP1, FOXO4, ZC3H13, TLK2, TXNDC9,
ZNF22, SLC38A2, CAV2, LOXL1, AKAP12, PLK2, CFB, DEFA5, FABP1, ANXA11, ELOVL2, PRR7, F12, ADO, MMP7, IFITM2, SVIL, DICER1, TGIF1, MXRA8, MAOA, FAM111A, VPREB3, ZNF430, PLAU,
FGB, ACAT2, FNDC3A, GAD1, NPEPL1, PCDH9, BAG2, PALLD, CEBPA, PDP1, FAT1, RELN, ELK3, S100A9, DLG1, FOXC1, MT1G, MRPL42, MICAL2, CTSK, ITGA8, APOC2, PRAME, MRPS16, IRS2,
SLCO4A1, BBC3, UBE2E3, BEX1, SYNGR3, HDAC9, VTCN1, ECM1, OAS1, CNTNAP2, COL4A5, LTBP1, TCF15, SNX13, EIF5B, SFXN3, DNAJC6, ABCC4, CLIC5, ALB, CDKN1A, LGALS1, BEX4, HACD1, PLXNB2,
PTK7, MT1H, MZB1, PSMD10, COLEC12, SLC15A2, SLC16A1, CYP1B1, CDC25B, POLG2, IKZF1, PTPN11, NARS2, CAMK2B, THAP12, SMURF2, REG1A, ATP10B, IPO13, CDC20, POU2AF1, IL32, BIK, WASHC4, DPEP1,
RGS4, TASOR, DAPK1, APOBEC3B, TIGAR, BACH2, IGF2BP3, CCNB1, GPSM2, TGM2, RASGRP3, KCNJ2, RGS20, KRT20, KRT19, BACH1, OSMR, PRNP, SPINK1, SYT1, CYP1A1, SLC25A37, NCK1, B3GNT3, ID1,
GPNMB, TLR4, ENC1, SEMA5A, TMEM158, MEX3D, CPB2, CEMIP, PPBP, TOPBP1, CHGB, MTA1, MGST3, CSRP1, TCEAL9, EIF3I, GLUL, SRC, ZMAT3, LEF1, CD79A, PTP4A1, KRT18, ENAH, CXCL8,
KLF13, AREG, ARID5B, MTMR1, MLXIP, PROS1, UBQLN2, CD9, CLCN3, GRB7, EREG, CNN3, TIMP2, PIEZO1, ALDOB, YME1L1, S100A8, SST, BID, HLA-DQA1, HOXB6, CHN1, DUSP7, PSAT1, FAM3C,
MT1E, CXCL14, SH2B3, CLIC4, CDK5R1, KAT2B, ANKRD28, ROCK2, YBX3, NRGN, PAX5, PF4, TGFBRAP1, SERPING1, ANPEP, CTSZ, VPS72, TRIM2, SEMA3C, CORO1C, REG3A, CCL2, A2M, SCD, ANKRD17,
MT1HL1, APLP2, RARRES1, YWHAH, PKD2, MYO1D, PAPSS1, MPP1, FST, EIF5A, BASP1, CAV1, SPON2, SEC14L1, DLD, PRKAG2, POSTN, GSPT2, S100A7, THBS1, ANXA1
